BRD-K82580504_-666_HEPG2_6.0_h_10.0_um
Homo sapiens, Harmonizome dataset LINCS L1000 CMAP Signatures of Differentially Expressed Genes for Small Molecules

Set type: small molecule perturbation
Association: gene-small molecule associations by differential expression of gene following small molecule perturbation
Measurement: gene expression by L1000 assay

Increased expression (75):
- ADAMTS1 (ADAM metallopeptidase with thrombospondin type 1 motif 1)
- AHNAK (AHNAK nucleoprotein)
- APOLD1 (apolipoprotein L domain containing 1)
- AQP3 (aquaporin 3 (Gill blood group))
- AREG (amphiregulin)
- ATF3 (activating transcription factor 3)
- BEX4 (brain expressed X-linked 4)
- BTG2 (BTG anti-proliferation factor 2)
- CADM1 (cell adhesion molecule 1)
- CCN1 (cellular communication network factor 1)
- CD24 (CD24 molecule)
- CD9 (CD9 molecule)
- CDC42 (cell division cycle 42)
- CHIC2 (cysteine rich hydrophobic domain 2)
- CLIC4 (CLIC family member 4)
- CREB5 (cAMP responsive element binding protein 5)
- CXADR (CXADR cell adhesion molecule)
- EGR1 (early growth response 1)
- EGR3 (early growth response 3)
- EMP1 (epithelial membrane protein 1)
- F2RL1 (F2R like trypsin receptor 1)
- FGFR1 (fibroblast growth factor receptor 1)
- FGFR3 (fibroblast growth factor receptor 3)
- FHL2 (four and a half LIM domains 2)
- FOSB (FosB proto-oncogene, AP-1 transcription factor subunit)
- FOSL1 (FOS like 1, AP-1 transcription factor subunit)
- FOXC1 (forkhead box C1)
- GAB2 (GRB2 associated binding protein 2)
- GAS6 (growth arrest specific 6)
- GPR183 (G protein-coupled receptor 183)
- HBEGF (heparin binding EGF like growth factor)
- ICAM1 (intercellular adhesion molecule 1)
- IER3 (immediate early response 3)
- IGF1R (insulin like growth factor 1 receptor)
- IL6 (interleukin 6)
- INHBA (inhibin subunit beta A)
- IRF6 (interferon regulatory factor 6)
- KLF6 (KLF transcription factor 6)
- KLF7 (KLF transcription factor 7)
- KLHL21 (kelch like family member 21)
- KLK5 (kallikrein related peptidase 5)
- MAFF (MAF bZIP transcription factor F)
- MAP1B (microtubule associated protein 1B)
- MCL1 (MCL1 apoptosis regulator, BCL2 family member)
- MPZL2 (myelin protein zero like 2)
- MT1E (metallothionein 1E)
- MT1F (metallothionein 1F)
- MT1G (metallothionein 1G)
- MT1M (metallothionein 1M)
- MYC (MYC proto-oncogene, bHLH transcription factor)
- NAV2 (neuron navigator 2)
- NEBL (nebulette)
- NFIL3 (nuclear factor, interleukin 3 regulated)
- NR4A1 (nuclear receptor subfamily 4 group A member 1)
- NXN (nucleoredoxin)
- PDLIM4 (PDZ and LIM domain 4)
- RAP1GAP2 (RAP1 GTPase activating protein 2)
- RGCC (regulator of cell cycle)
- RRAS2 (RAS related 2)
- SERPINE1 (serpin family E member 1)
- SFRP1 (secreted frizzled related protein 1)
- SLIT2 (slit guidance ligand 2)
- SMAD3 (SMAD family member 3)
- SOX9 (SRY-box transcription factor 9)
- STX3 (syntaxin 3)
- SULF1 (sulfatase 1)
- TACSTD2 (tumor associated calcium signal transducer 2)
- TGFBR3 (transforming growth factor beta receptor 3)
- THBD (thrombomodulin)
- THBS1 (thrombospondin 1)
- TJP2 (tight junction protein 2)
- TRIB1 (tribbles pseudokinase 1)
- TUSC3 (tumor suppressor candidate 3)
- XPO7 (exportin 7)
- ZFP36 (ZFP36 zinc finger CCCH-type)

Decreased expression (45):
ARGLU1, HOXC6, TFF1, TRIM2, TSPAN13, CDC20, IGLV2-23, TCN1, HSPA1A, EED, CDC25B, 1060P11.3, IDI1, CEACAM5, IGKV1-5, PNISR, HLTF, DNAJC12, IGKC, PCDH9, AMIGO2, MMP9, KANK2, C2CD2, CDCA4,
AGR2, RSRP1, KHDC4, CCNF, POLE2, AURKA, PTP4A2, PDGFC, TRAK2, CXCL5, GOLGA8A, C1S, GALNT1, TARDBP, GNG11, BASP1, CPS1, HSPA8, HSPA2, IRS2
